GSE199606 1 V 7 RICIN MOUSE
Mus musculus, Enrichr library RummaGEO DrugPerturbations 2025

Study: GSE199606
Set type: genes differentially expressed after treatment with a drug or compound
Resource: https://rummageo.com/

Up-regulated or higher (25):
Ubr5, Brme1, Camk2d, Angptl4, Med13l, Fbxo38, Pdcd10, Adgrl4, Pkd2l1, Hs3st1, Csnk1a1, Flrt3, Nck1, Arl8a, Ier3, Itgb6, Mctp1, Ucp2, Pnpla2, Rnd1, Atf6, Fgg, Igf2bp2, Fnbp1l, Tmem140

Down-regulated or lower (43):
Adgra2, Catsperh, Col6a3, Crtap, Dact3, Disp2, Dpy30, Drd1, Elob, Emp3, Ephb6, Fkbp11, Gatc, Ghdc, Glmp, Hspa2, Igsf10, Klf4, Krt28, Misp3, Mgat1, Mrpl12, Nkain1, Nrep, Nudt3,
Park7, Pigq, Plbd2, Pofut2, Pole4, Riox1, Rras, Sdc3, Sema3a, Setbp1, Slc25a1, Slc27a3, Slc5a5, Smad6, Smim22, Tecr, Tubb4a, Zc3hav1l
